Tenidap-75 mg/kg in Corn Oil-Rat-Kidney-1d
Rattus norvegicus, Enrichr library DrugMatrix

Set type: genes differentially expressed in rat or human cells and tissues after a compound
Resource: https://ntp.niehs.nih.gov/drugmatrix/

Up-regulated or higher (310):
Ppm1b, Ugdh, Slc38a2, Acyp1, Scp2, Kmo, Plod2, Nedd4, Rpl10, Atp5mc1, Lrpprc, Stat3, Nop53, Slc25a4, Dab2ip, Uap1l1, Nlgn2, Rps3a, Tpt1, Cx3cl1, Id1, Popdc2, Gsta3, Hmgn1, Rpsa,
Golga4, Mxd4, Cd63, Sptbn1, Tsc22d1, Tmem150a, Akr7a3, Dnmt1, Eif3h, Pum2, Pck1, Enpep, Srsf5, Nptxr, Aif1, Palm2akap2, Hadh, Mrfap1, Cpt1a, Arfgef1, Npm1, Chmp5, Btbd1, Atp5f1a, Gsr,
Acss2, Igfbp5, Cert1, Tmem252, Hspa8, Coa5, Nfe2l2, Hp1bp3, Osgin1, Cdc42, Baz1b, Fhl1, C20h6orf136, Ccnt2, Emc3, Nfib, Zfp36l1, LOC100125365, Atp6ap2, Pnpla2, Abhd17c, Rybp, Pnrc1, Dpp4, Wbp1l,
Kti12, Hnrnpa1, Rapgef5, Cox7b, Fbln5, Plpp3, Mgat4b, Eif3a, Grhpr, Cnn3, Sult1c2a, Tsc22d3, Sec23b, Slain2, Lyz2, Ldha, Nr1d2, Rheb, G6pc1, Eif5b-ps1, Rpl23, Pecr, Cdh1, Smad5, Dst,
Tmbim6, Tns1, Hnrnpf, Net1, Dstn, Tent4b, Fkbp5, Itgb1, Zeb1, Ctnnal1, Wls, Sft2d2, Ndufb8, Gstp1, Rpl6, Copb2, Dcn, Myh9, Kcna2, Cltc, Lamp1, Atp1b1, Gclm, Akr1b1, Prdx1,
Rida, Mtarc2, S100a4, Ppp1r1a, C13h1orf115, Diaph1, Psma4, Agrn, Plpp6, Ccni, Pbld1, Fat1, Rnaset2, Sparc, Clic2, Hmga2, Gstt3, Arf4, Ptcd3, Crym, Spp1, Anxa5, Comt, RGD1565889, Tmem176a,
Akap17a, Acox1, Cavin3, Psma2, Pdia3, Ivns1abp, Rnpep, Spag9, Ubqln1, Ctsl, Cd74, Rbm39, Acsl4, Odc1, Mrps30, LOC685548, Mrps35, Rps11, Slc25a45, Lrp2, Ybx1, Rack1, Bex3, Fuca1, Cr1l,
Rps5, Usp2, Ndufb11, C1h11orf58, Slc25a25, Rraga, Cltrn, Clcnka, Sod1, Mdh1, Ppp2cb, Apoe, Ephx1, Xpo7, Col6a3, Nptn, Minpp1, Rbm8a, Cyp4a8, Sert1, Slc44a4, Ttyh3, Vim, Zfp354a, Ccdc47,
Per1, Glod5, Fmo1, Cubn, Lsm14a, Mecom, Sdhb, Fam20c, Fbxw5, Ccn2, Pacsin2, Rhcg, RGD1561181, Canx, Nat8f3, Mif, Tle5, Adi1, Med1, Rnf19a, Fahd2a, Gpm6a, Eif5, Rin2, Igfbp3,
Ppp3r1, Rpl12, Ndfip1, Herpud1, Vdac2, Mgst1, Hipk1, Hspa5, Sdcbp, Txnip, Rnf128, Dync1li2, Anapc2, Rpl32, UGT1A6, Dnajc8, Isyna1, Plekhb2, Pyroxd2, Taf4, Cp, Sdc2, Ppp2ca, Arid2, Tmed9,
Xpo1, Pgrmc1, Ndufv2, Ppp1cc, Pcbp1, Degs1, Zfp469, Trir, C17h6orf62-ps1, Selenop, Serping1, Lmbrd1, Tmem51, Anxa1, Slc25a3, Ldhb, Spp2, Pttg1ip, Tardbp, Ywhah, Cxcl12, Uqcrc2, Stt3b, Tmem50a, Hnmt,
Slc7a9, Ezr, Tollip, Marchf6, Mgp, Cops6, Wdr1, Idh3g, Adora3, Zbtb7a, Sypl1, Ifngr1, Grn, Lypla2, Eps8, Ndel1, Atp6v1a, Slc3a2, Kansl2, Cryab, Ammecr1l, Fbp1, Ren, Ppp3ca, Cdv3l1,
Gnb1, Tacr1, Cyp2e1, Rnasek, Hexa, Hddc3, Retsat, Capg, Ap2m1, Decr1

Down-regulated or lower (290):
Aadat, Abhd14a, Abhd14b, Acaa2, Acadl, Acat1, Acsm2, Acta2, Acy1, Agxt2, Ahcy, Akr1a1, Alas2, Anapc15, Ankrd13c, Arpin, Asic3, Aspa, Atp5f1c, Atp5f1d, Atp5mc2, Atp5mc3, Atp6v0b, Atp6v0e2, Atp6v1h,
Avpr2, Babam1, Babam2, Bckdhb, Bles03, Bmal1, Bola3, Bri3, Btf3, C18h18orf32, Calm3, Calml4, Camk1, Cela1, Ces1c, Cfl1, Chpt1, Churc1, Ciao2b, Cisd1, Clpx, Clta, Cmc1, Cndp1, Cnpy3,
Cope, Coprs, Cops9, Cotl1, Cox14, Cox5a, Cryz, Cstb, Cul3, Cyb5a, Cycs, Dao, Dcxr, Ddc, Ddx6, Defb1, Dhrs11, Dio1, Dnajc15, Dnpep, Dph3, Dpp7, Dpys, Dram2, Dus1l,
Dusp7, Echs1, Eef1b2, Eef2, Eif2s1, Erp29, Espn, Ethe1, Exosc5, Fam120a, Farsb, Fbxo9, Fibp, Fn3k, Fndc3b, Folr1, Ftcd, Fth1, Furin, Fxyd2, G3bp2, Gabarap, Galnt11, Gamt, Gatm,
Gc, Gclc, Glyatl2, Gpx3, Grpel1, Gsta2, Gtf2b, Gtf2h5, Gucy1b2, Haao, Hacl1, Hao2, Hbs1l, Hcfc1r1, Hdac6, Hoga1, Hpn, Hspe1, Ibsp, Immt, Irak2, Kgd4, Kiaa1191, Kifc1, Klc1,
Pnp, Kmt5a, Krcc1, L3hypdh, Lactb2, Lage3, Lamtor1, LOC100910973, LOC103690178, LOC302085, LOC690109, Ltap1, Lyplal1, Macrod1, Maf, Maf1, Manbal, Mat2b, Mbd3, Mcrip2, Me1, Med25, Mgat3, Micos10, Mpc1,
Mpst, Mrpl15, Mrpl16, Mrpl28, Mrpl41, Mrpl53, Mrpl9, Mrps16, Mrps23, Mrps24, Mrps33, Mrps5, Mrps7, Msrb1, Mtch2, Ndrg1, Ndufa5, Ndufb10, Nedd8, Ninj1, Nme2, Nnt, Nop10, Nrep, Nudt4,
Oplah, Pabir1, Pacc1, Pah, Papss1, Pccb, Pdcd2, Pdcd6ip, Pdzd11, Perp, Pex5, Pfdn1, Pfdn5, Pgam1, Pgap6, Pgk1, Phb2, Phpt1, Pip4k2c, Pitrm1, Pklr, Plac8, Plau, Plcg1, Pllp,
Pop5, Ppa1, Ppp1r36, Prodh2, Prph, Psat1, Psmb4, Psmb7, Psmc2, Psme1, Psph, Ptpa, Rab29, Rab5if, Ran, Rbis, Rbp1, Rhoc, Rpl35a, Rps10, Rps17, Rps19, Rps6, S100a16, Sar1b,
Sc5d, Scnm1, Sdhd, Selenbp1, Selenof, Selenoh, Serf2, Sesn1, Shmt2, Slc17a5, Slc19a1, Slc22a18, Slc22a2, Slc2a5, Slc6a18, Slc7a12, Smagp, Snrnp27, Snx3, Sorbs1, Sostdc1, Srsf11, Stmp1, Taf11, Tceal9,
Tcp1, Tff3, Timm10, Timm13, Timm17b, Timm21, Tmed7, Tmem126a, Tmem147, Tmem14c, Tmem183a, Tmem223, Tmem256, Tmem50b, Tnfsf12, Tpcn1, Tprg1l, Trappc5, Txn1, Tyrobp, Ubl3, Ubxn6, Ufsp2, Umod, Uqcc2,
Uqcrh, Urod, Use1, Uso1, Vdac3, Vps25, Wbp2, Wdr11, Wdr83os, Xylb, Ybx3, Yipf1, Ypel3, Zfand6, Zfp746
